Gene list: CPC013 VCAP 24H-BRD-K80346834-10.0
Species: Homo sapiens
Database: Enrichr library LINCS L1000 Chem Pert
Set type: genes differentially expressed after treatment with a drug or compound
Resource: https://clue.io/

Up-regulated or higher (75):
FN1, SMC1A, ABCA1, STK10, EP300, ANKRD12, LYRM1, POLD4, CALM1, OLFML2B, HDLBP, METTL4, CACFD1, SKIC2, DTL, HSD17B12, CXCR1, ERLIN1, GSTM1, TEX41, PTK2B, CRY2, ASF1A, TMEM258, CASKIN2,
HSPH1, ERGIC3, MPC2, CEP68, DDX18, HDGFL3, BABAM2, DRD1, IQGAP1, MBNL2, GLRA3, CD81, CAPN1, BNC2, DUT, FRS2, COL2A1, CLASP2, NOC2L, CLN3, MELK, CHD8, ALDOB, FADS3, AVPR1A,
IGHM, DDX19A, FADS2, CAPN10, HCG4B, CCR3, SYNGR3, ELP4, MAPKBP1, ADCK2, GLE1, CRYZ, CDKN2D, AMZ2, GAPDH, AKT1, TP53, CEP97, CEP170, RPAP1, ABI2, PKP3, CDHR1, AMT, CANT1

Down-regulated or lower (33):
- ATP2C1 (ATPase secretory pathway Ca2+ transporting 1)
- KCNK15 (potassium two pore domain channel subfamily K member 15)
- TEDC2 (tubulin epsilon and delta complex 2)
- RB1 (RB transcriptional corepressor 1)
- ADCK2 (aarF domain containing kinase 2)
- DPT (dermatopontin)
- PSMD10 (proteasome 26S subunit, non-ATPase 10)
- AGGF1 (angiogenic factor with G-patch and FHA domains 1)
- NRP1 (neuropilin 1)
- BATF (basic leucine zipper ATF-like transcription factor)
- ARHGDIA (Rho GDP dissociation inhibitor alpha)
- ACSL1 (acyl-CoA synthetase long chain family member 1)
- SEC22B (SEC22 homolog B, vesicle trafficking protein)
- PDIA5 (protein disulfide isomerase family A member 5)
- NPM1 (nucleophosmin 1)
- GAPDH (glyceraldehyde-3-phosphate dehydrogenase)
- ATP5PO (ATP synthase peripheral stalk subunit OSCP)
- NPAS2 (neuronal PAS domain protein 2)
- HTR2C (5-hydroxytryptamine receptor 2C)
- ITPR1 (inositol 1,4,5-trisphosphate receptor type 1)
- KLK13 (kallikrein related peptidase 13)
- RRN3 (RNA polymerase I transcription factor RRN3)
- ABHD6 (abhydrolase domain containing 6, acylglycerol lipase)
- CPSF7 (cleavage and polyadenylation specific factor 7)
- CNOT4 (CCR4-NOT transcription complex subunit 4)
- DNAH17 (dynein axonemal heavy chain 17)
- HTR3A (5-hydroxytryptamine receptor 3A)
- SPTAN1 (spectrin alpha, non-erythrocytic 1)
- GNPAT (glyceronephosphate O-acyltransferase)
- IGFALS (insulin like growth factor binding protein acid labile subunit)
- IL12A (interleukin 12A)
- DKK3 (dickkopf Wnt signaling pathway inhibitor 3)
- PYY (peptide YY)
